Perturbed factor: Yy1 (DataSet_11_182)
Species: Mus musculus
Database: KnockTF
Method: differential expression after knockdown or knockout of a transcription factor or cofactor; direction is not given

Most changed genes, in the source's order (500):
Igf2, Dach2, Ccl8, Sln, Peg3, Myh8, Mybph, C1qtnf3, Postn, Ephx2, Grb14, Plbd1, Myog, Ankrd1, Mt2, Dkk2, Ndrg4, Amph, Timp1, Il15, Asb4, Myl4, Nrcam, Vash2, As3mt,
Mpeg1, Clybl, Myh3, Cth, Aqp4, Atp1b4, Lgals3, Gm13889, Hmgb3, Serpinb1a, Cdkn1a, Hnmt, Cpne2, Plin5, Slc40a1, Msrb2, Suclg2, Sphk1, S100a4, Tnfrsf12a, Tnnt2, Ung, Pfkfb1, H2-Aa, Ctss,
Cd68, Amy1, Aspn, Alpl, Cdh22, Myl10, Bex1, Lep, Adhfe1, Actn3, Eepd1, Aqp7, H2-Ab1, Scn3b, Aldh1a1, Adig, Ech1, Serpinb7, Ca4, Npnt, Panx1, Fst, Slc15a5, Rnf128, Itm2a,
Dsp, Mgst1, Magix, Cd44, Adk, Serpina1b, Pycr1, Rhou, Xpo4, H2-Eb1, Mtfp1, Dgat2, Klhl13, Mthfd2, Slc11a1, Ginm1, Comp, Stbd1, Prkg1, Tubb6, Sfrp4, Vtn, Myo5b, Ryr3, Ptprc,
Ncam1, Pln, Asb15, Ppp1r1a, Ms4a7, Dhrs4, Gadd45a, Pon3, Phkg1, Col5a2, Cd74, Bdh1, Phyh, Krt18, Pgcka1, Meg3, Acot2, Dbt, Timp4, Esm1, Acot1, Mgl2, Tmsb10, Higd1b, Kcnj8,
Barx2, Gpnmb, Arap2, Mpp3, Fxyd6, Grtp1, Cfd, Ctsz, Decr1, Krt80, Dmkn, Rad51, Oplah, Chrna2, Fbln7, Ccdc85a, Lyz1, Slc4a3, Hfe, Chrnb1, Echs1, Angptl2, Bckdhb, Clic4, Maged2,
Ddc, Dclk1, Angptl4, Ms4a6b, Asns, Tubb2b, Ly86, Ddit4l, Cdr2, Cdc25b, Slc22a4, Pdpn, Sox7, Enpp2, Rab31, Dapp1, Fbp2, Hadha, Gpx1, Uchl1, Nppb, Pank1, Hsd17b10, Ucp3, Hal,
Pcbd1, Tppp3, Ccl6, Mrpl19, Sulf2, Lrrc51, Amhr2, Cks1b, Hoxa5, Anxa8, Npr3, Prps1, Rrad, Alad, Socs3, Slc66a3, Myef2, Hsdl2, Kif16b, Eci1, Lyz2, Map7, Pycard, Acss2, Fn1,
Tyrobp, Cpt2, Fhod3, Lgals4, Pcp4l1, Ca14, Fdft1, Plxnb2, Col3a1, Clec10a, Pccb, Nox4, Gsta4, Ccl12, Chac1, Lgi1, Cks2, Chpt1, Gmnn, Tango2, Ccdc136, Ovgp1, Dpyd, C1qa, Mrc1,
Zfp568, Spryd4, Kcnk2, Ca8, Zfand1, Ehhadh, Krt8, Prg4, Aldh9a1, Icam4, Cd1d1, Nherf4, Rin1, Kdr, Klf5, Yy1, Ube2t, Pdk4, Ccl25, Tcf15, Fcgr3, Isoc1, Dhrs11, Arhgef2, Sox11,
Rxrg, Stom, Carhsp1, Ccdc88a, Emcn, Nos1, Smim3, Thbs4, Spp1, Mmp3, Me2, Ramp1, Acaa2, C1qc, Emb, Spef1, Nab2, Trpc3, Rb1, Gimap6, Cd36, Rdm1, Cd53, Rasl2-9, P2ry1,
Pole4, Ift70b, Rassf9, Ppara, Rbp4, Apoe, Rgs4, Pptc7, Pex19, Lpin1, Mgll, Mt1, Vamp5, 2510002D24Rik, Cyb5r3, Slc25a20, Prkg2, Trim47, Vegfa, Kank3, Efna1, Tspan8, Pex11a, Lox, Hk1,
Clec7a, Tmem116, Kitl, Lrg1, S100a10, Myl9, Ca2, Zfp704, Rbp7, Relb, Fam131a, Rai14, Psmc3ip, Ltbp2, Hbegf, Mbp, Hspb8, Gnmt, Rhoc, Nudt7, Art3, Slc27a1, Laptm5, Mrpl18, Acad11,
Anxa1, Ptgr1, Slc25a13, Hsd17b8, Ablim1, Thbs3, Plac8, Rgs5, Ccne2, Slc7a5, Etfb, Cldn5, Gstm2, Chac2, Sorl1, Lims2, Ivd, Cst6, Mmachc, Nes, Camk1g, Ghr, Hint2, Tubb2a, Runx1,
Mccc1, Kcne5, Blcap, Cdh13, Ctsk, Dnajc15, Col4a5, Retn, Mrps9, Nsf, Aldh6a1, Psme1, Cradd, Lpcat3, Gpam, Arid5a, Eid1, Smc2, Vegfb, Fabp3, Metap1d, F13a1, Cd38, Ube2e3, Id3,
Il17d, Hmgn3, Gatm, Aif1l, Robo4, Epas1, Rmdn1, Gpsm2, Chchd10, Syt9, St3gal4, Id2, Fbxo21, Ccl9, Pkdcc, Setd4, Acsl1, Gda, Ifi202b, Lrpprc, Rilpl1, Prss23, Bgn, Ucp2, Mfn1,
Rab40b, Nhsl1, Ehd4, Fastkd1, Slc39a7, Cd200, C1qb, Arrb2, Cat, She, Gstm7, Ckap4, Tek, Slc30a2, Evi5, Scel, Anp32a, Elp4, Mccc2, Mpi, Npdc1, P2ry6, Fcgr2b, AW112010, Slc25a35,
Steap4, Ifit3, Acat1, Brcc3, Ptrhd1, Frzb, Cdh5, Hsd17b4, Rnf114, Sord, Ptprb, F2, Pxmp4, Hhatl, Etfdh, Aldh3a1, Snx10, Ctnnal1, Fgf1, Psip1, Cidea, Cd52, St8sia5, Tbpl1, Fcer1g,
Chrdl2, Sox17, Spryd7, Slc41a1, Dynll1, Irs1, Tie1, Rasd2, Entrep3, Tmem158, Ext1, Hadh, Crim1, H2-DMa, Cox7a1, Dnajc18, Cirbp, Irx3, Farp1, Klf10, Cxcl12, Vopp1, Gpcpd1, Lsp1, Mgp,
Trim13, Plin4, Prodh, Map2k6, Ifitm2, Tcea3, Gamt, Col8a1, Fuom, Kcna7, Lynx1, Sdhaf2, Hspb1, Lmf1, Bckdha, Camk2d, Gimap4, Degs1, Galns, Glipr1, Avpi1, Cd48, Atp13a3, Rpp40, Ndufa5
